Indirect Consequences Restricted Sertoli GSE54113 1
Mus musculus, Enrichr library RNAseq Automatic GEO Signatures Mouse

Study: GSE54113
Set type: genes differentially expressed between conditions of a GEO RNA-seq study

Up-regulated or higher (250):
3425401B19Rik, Abcb1b, Abra, AC149090.1, AC152063.15, Actn3, Adamts19, Adamtsl5, Adgre5, Adgrl3, Aebp1, Aff3, Ak5, Alox15, Alox5ap, Amotl1, Ampd1, Ankrd23, Ano1, Apoc2, Arhgap28, Arhgef10, Armcx4, Arsi, Asns,
Asph, Aspn, Atp1a3, Atrnl1, AW551984, B3gnt7, B3gnt9, C3, Cacna1g, Cacna2d1, Cald1, Caskin2, Ccl17, Ccl6, Ccl9, Ccng1, Cd200r3, Cd248, Cd44, Cd5l, Cdh11, Cdkn1c, Cfh, Chl1, Cldn15,
Cma1, Cnga1, Col25a1, Col27a1, Col6a1, Col6a2, Col8a2, Cox8b, Cpa3, Crb2, Creb3l1, Cx3cl1, Ddr2, Dpysl3, Dpysl5, Dse, Ecm1, Ednrb, Eef1a2, Eeig2, Emilin2, Epha3, Ephb2, Erbin, Esyt1,
Eya4, Fam114a1, Farp1, Fat3, Fbln5, Fcna, Fgfr1, Flnc, Fnbp1, Frem2, Fsd2, Galnt16, Gas1, Gask1b, Gata5, Gldn, Gli2, Gm12245, Gm14038, Gm15429, Gm4322, Gm8113, Gpc1, Gpc3, Grb10,
Heg1, Hif3a, Hmcn1, Hspa12a, Igdcc4, Igf2bp2, Igfbp5, Il1rl1, Il33, Islr2, Itga4, Itgam, Itgb2, Itih5, Klf3, Krt14, Krt19, Laptm5, Lhx9, Lmna, Lmod2, Lox, Loxl1, Loxl2, Lpgat1,
Lrrn4, Lrrc58, Lrtm1, Man1a, Map1a, Map2, Mast4, Megf6, Mest, Mgat3, Mical2, Mpdz, Mrpl48-ps, Msln, Msr1, Mstn, mt-Nd4, Muc16, Myadm, Mybpc2, Mybpc3, Myl3, Myof, Myrf, Ngfr,
Nin, Notch3, Nt5dc2, Pak3, Parva, Parvb, Pcdh7, Pcdhb11, Pcsk5, Pdlim3, Peg10, Pgm5, Phf2, Plagl1, Ccn3, Pnmt, Podxl, Ppp1r27, Prg4, Prss34, Ptgds, Ptger3, Ptgfrn, Ptn, Ptpn7,
Pvalb, Pxdn, Tns1, Rbms3, Rev3l, RP24-560O24.2, Rprm, Rrbp1, Rxfp2, S100a3, S100a8, S100a9, Scube1, Sdc3, Sdk1, Sec23a, Sell, Sema3a, Sema4c, Septin8, Sertm2, Setbp1, Sh3pxd2b, Gda, Slc38a1,
Slc38a4, Spats2l, Srgn, Stfa1, Stfa2, Stmn2, Stum, Sulf1, Sulf2, Svil, Tacstd2, Tagap, Tagln2, Tbc1d24, Tchh, Tead1, Tgfbr2, Tgm2, Thbs1, Thbs2, Thbs3, Thsd4, Tmem151a, Tmem233, Top2b,
Tpsb2, Trdn, Trim62, Trio, Tuba1a, Tubb2a, Tubb2b, Tubb6, Unc5c, Upk1b, Upk3b, Usp13, Vegfd, Vmn1r-ps128, Vsir, Vwa5a, Wnt4, Wnt9a, Xirp2, Zc3hav1l, Zcchc24, Zfp423, Zfp503, Zfta, Zmiz1

Down-regulated or lower (250):
2310011J03Rik, 8030474K03Rik, Aard, Abhd4, Adipoq, Afg2a, Aifm3, Akr1b1, Amhr2, Arln, Asb9, Atf7ip2, Atg101, Atp5mj, Atp6-ps, Bacc1, Bex4, Bik, Bola2, Cab39l, Cadm1, Ccn2, Cdc42se1, Cdk5rap2, Cdkn2a,
Cdo1, Cfap144, Cfd, Chrna4, Cib1, Cidec, Cited1, Cldn11, Clec12b, Coprs, Coq7, Cox7b2, Cox7c, Crlf1, Cst12, Cyb561, Cyct, Dazl, Dmrt1, Dmrta1, Dmrtb1, Dusp9, Dync1i1, Dynlrb2, Egr4,
Eif3g, Eif5a2, Elavl2, Ell3, Elovl2, Emg1, Enpp2, Entpd2, Eppin, Etd, Exoc3l2, F11r, Fabp4, Fam169a, Fam236e, Fam236f, Fam53a, Fgl1, Fgl2, Fkbp6, Flvcr2, Fmr1nb, Fndc5, Foxq1, Fthl17b,
Fthl17c, Fthl17d, Fthl17e, Garem2, Gca, Gclc, Glis3, Gm15085, Gm15127, Gm15128, GM20671, Gm41, Gm4779, Gm8935, Gm9843, Gna14, Grhpr, Gstm6, Gsr, H2-Q10, Hagh, Hmga1, Hspbap1, Hspe1, Ift43,
Igf2bp1, Itpk1, Jade3, Jakmip1, Kcnab3, Kcnk13, Kdm7a, Kif1a, Lamtor4, Large2, Lin28a, Lpar3, Lrrc23, Lrrc42, Lsm4, Lsr, Mael, Mageb11, Mageb7-ps, Mcidas, Med4, Megf9, Mgarp, Mkrn1, Mmd2,
Mrpl2, Mrpl24, Mrpl28, Mrpl46, Mrpl48, Mt1, Mt2, Mtmr7, Nanos2, Nanos3, Ndufs8, Nhp2, Nip7, Nkx3-1, Noct, Nup62cl, Oaz1, Ott, Pacc1, Pcgf5, Pdcd2, Pfdn5, Phf11d, Phf13, Phgdh,
Pim1, Plaat3, Pld6, Plekhj1, Polr2f, Polr3g, Polr3h, Pop5, Pou5f1, Pramel13, Pramel3a, Pramel3c, Pramel3e, Prcd, Prr15, Psme2, Pwwp4b, Qpct, Rab4b, Rangrf, Rasd1, Rasl12, Rbm44, Rbmy, Rbmyf8,
Rec114, Retn, RP24-160I20.1, Rpl27-ps3, Rpl35a, Rpl36a-ps2, Rpl39l, Rps11, Rps16, Rps21, Rspo2, Rundc3b, Scml2, Scx, Sdc4, Sec14l3, Serpina3a, Sgip1, Shbg, Shisa8, Shq1, Slain1, Slc16a3, Slc25a31, Slc30a2,
Slc47a2, Slc52a3, Snrpg, Sohlh2, Spire2, Spsb3, Stra8, Syce1, Sycp3, Taf7, Taf7l, Tapbp, Tbc1d30, Tcfl5, Tdrd12, Tex11, Tex13b, Tex30, Timmdc1, Tktl2, Tmem114, Tmem229b, Tmem35a, Tnni3, Tomm34,
Trim12a, Trim12c, Trim71, Tspan17, Ttc34, Ttyh1, Tuba3a, Tuba3b, Uba1y, Uchl1, Uqcr11, Uqcrh, Usf1, Usp26, Vcam1, Vsig1, Wfdc10, Wfdc6a, Wnk3, Xlr3c, Xlr5a, Xlr5b, Xlr5c, Zbtb32, Zfp773
